BRD-K78431006_HY-50878_VCAP_24.0_h_10.0_um
Homo sapiens, Harmonizome dataset LINCS L1000 CMAP Signatures of Differentially Expressed Genes for Small Molecules

Set type: small molecule perturbation
Association: gene-small molecule associations by differential expression of gene following small molecule perturbation
Measurement: gene expression by L1000 assay

Increased expression (69):
1060P11.3 ADA2 ADH1B ADM ALB ALCAM ANPEP AQP1 AREG ATP1B1 AZGP1 C1RL CAPG CAV1 CCL2 CCNG2 CD52 CDK19 CES1 CLIC4 CTSS EPAS1 EZR FARP1 FBP1
FHL1 FKBP1B FSD1 GABRP GLRX HSD17B11 IGF2BP3 IL32 JCHAIN LPIN1 MAGEA3 MAN1A1 MSN MYO6 NBPF10 NEBL NIBAN1 PERP PIEZO2 PLPP3 PXDN RPS6KA2 S100A10 SCGB1A1 SDC4
SERPINA1 SERPINA5 SERPINB9 SKAP2 SMARCA1 SOX4 SOX9 STC1 TAPBP TAX1BP1 TBC1D31 TF TPP1 TSPAN5 VAT1 WNT5A ZNF91 ZSCAN18 ZYX

Decreased expression (97):
ADSL AHCY ANAPC5 ATP5MC1 ATP5MC2 BOP1 BST2 C1QBP CCDC85B CD320 CDC25A CDK4 CENPU CSE1L CTPS1 DCK DDX3Y DHFR DNAJC9 DTL DUT EEF1D EIF1AY EIF5A EZH2
FABP5 FEN1 FOLR1 G3BP1 GALNT1 GALNT3 GCH1 GINS1 GINS2 GOLGA4 HELLS HLTF HNRNPAB HPRT1 HSP90AA1 HSPA8 HSPD1 IARS1 ICMT IMPDH2 KDM5D LSM4 MBNL1 MCM2 MCM5
MCM6 MRPL20 MRPS16 MTHFD1 MTHFD2 NME1 NME4 NOLC1 NOP16 NOP56 NPM1 NUP62 PAFAH1B3 PAICS PCLAF PCNA PLOD2 PNP POLE2 POLR2I POP5 PPIF PRDX4 PRR7 PSMG1
RAN RBM3 RFC5 RPA1 RPL22 RPL36 RPL4 RPS21 RRM2 SEH1L SLIRP SRM SRSF7 TCN1 TFAM TLCD3A TMED3 TMPO TMX1 TMX4 UBA2 ZWINT
